Set: GSE180951_2_v_4_bleomycin_mouse
Species: Mus musculus (genes given as human orthologs)
Database: Harmonizome dataset RummaGEO Drug Perturbation Signatures
Description: cd19+ b cells addl70 3 14d time day14 disease model status control vs cd19+ b cells adtgfãx9f 14d adtgfbeta time day14 disease model status fibrosis activated (RummaGEO, )
Study: GSE180951
Link: https://rummageo.com/term-search?q=GSE180951
Set type: drug perturbation
Association: gene-drug perturbation associations by differential expression of gene following drug perturbation
Measurement: gene expression by RNA-seq

Increased expression (27):
- TXNDC5 (thioredoxin domain containing 5)
- MYBPC1 (myosin binding protein C1)
- LMO7 (LIM domain 7)
- XPNPEP1 (X-prolyl aminopeptidase 1)
- TNFSF8 (TNF superfamily member 8)
- AK3 (adenylate kinase 3)
- CACNA1H (calcium voltage-gated channel subunit alpha1 H)
- LTB (lymphotoxin beta)
- COL5A2 (collagen type V alpha 2 chain)
- ASIP (agouti signaling protein)
- PAN2 (poly(A) specific ribonuclease subunit PAN2)
- POU2AF2 (POU class 2 homeobox associating factor 2)
- SLC45A3 (solute carrier family 45 member 3)
- ARL5A (ARF like GTPase 5A)
- IKZF3 (IKAROS family zinc finger 3)
- ELK4 (ETS transcription factor ELK4)
- WDR27 (WD repeat domain 27)
- FREM1 (FRAS1 related extracellular matrix 1)
- SSPN (sarcospan)
- FAM111A (FAM111 trypsin like peptidase A)
- FRAS1 (Fraser extracellular matrix complex subunit 1)
- KIAA1217 (KIAA1217)
- HOXC6 (homeobox C6)
- ATP8B2 (ATPase phospholipid transporting 8B2)
- OGT (O-linked N-acetylglucosamine (GlcNAc) transferase)
- NUDT22 (nudix hydrolase 22)
- HAUS6 (HAUS augmin like complex subunit 6)

Decreased expression (43):
HBEGF, GLUL, MAPK6, GFI1, COQ10B, TXNIP, SIDT2, OPA3, SLC25A3, MTCH2, SUN2, USP53, PLEKHO2, SQSTM1, IFRD1, ZNF655, GADD45A, RASD1, PER1, DDX24, PHYKPL, EIF4B, WDR18, H3-3B, PLPBP,
BAG6, SF1, OSER1, JUNB, MORF4L2, SNX20, GLA, TFIP11, FAM107B, SPNS2, UBN1, CHPF, TP53INP2, PPP1R15A, TRIB1, PLK2, NDEL1, MRPL54
